Set: Atazanavir (sulfate)_SW480
Species: Homo sapiens
Database: Harmonizome dataset Tahoe Therapeutics Tahoe 100M Perturbation Atlas
Description: Atazanavir (sulfate) perturbation in SW480 cell line (Tahoe Therapeutics)
Set type: drug perturbation
Association: gene-drug perturbation associations by differential expression of gene following drug perturbation
Measurement: gene expression by RNA-seq

Increased expression (100):
- NKD1 (NKD inhibitor of Wnt signaling pathway 1)
- PABPC1 (poly(A) binding protein cytoplasmic 1)
- MYH9 (myosin heavy chain 9)
- SLC2A3 (solute carrier family 2 member 3)
- PPFIBP1 (PPFIB scaffold protein 1)
- DCBLD2 (discoidin, CUB and LCCL domain containing 2)
- NFAT5 (nuclear factor of activated T cells 5)
- PGK1 (phosphoglycerate kinase 1)
- ESYT2 (extended synaptotagmin 2)
- ITGA6 (integrin subunit alpha 6)
- MACF1 (microtubule actin crosslinking factor 1)
- BCL2L1 (BCL2 like 1)
- ETNK1 (ethanolamine kinase 1)
- AKAP12 (A-kinase anchoring protein 12)
- VMP1 (vacuole membrane protein 1)
- PROX1 (prospero homeobox 1)
- P4HA1 (prolyl 4-hydroxylase subunit alpha 1)
- FYN (FYN proto-oncogene, Src family tyrosine kinase)
- ERRFI1 (ERBB receptor feedback inhibitor 1)
- ABHD2 (abhydrolase domain containing 2, acylglycerol lipase)
- SNX9 (sorting nexin 9)
- SEMA3A (semaphorin 3A)
- HNRNPA1 (heterogeneous nuclear ribonucleoprotein A1)
- MED13 (mediator complex subunit 13)
- ITPRID2 (ITPR interacting domain containing 2)
- ANLN (anillin, actin binding protein)
- LMO7 (LIM domain 7)
- CEMIP2 (cell migration inducing hyaluronidase 2)
- USP34 (ubiquitin specific peptidase 34)
- SETD5 (SET domain containing 5)
- OXR1 (oxidation resistance 1)
- GOLGA4 (golgin A4)
- MACC1 (MET transcriptional regulator MACC1)
- KMT2C (lysine methyltransferase 2C)
- ZMYND8 (zinc finger MYND-type containing 8)
- MKI67 (marker of proliferation Ki-67)
- AKAP9 (A-kinase anchoring protein 9)
- EFNB2 (ephrin B2)
- ROBO1 (roundabout guidance receptor 1)
- AFDN (afadin, adherens junction formation factor)
- TOP2A (DNA topoisomerase II alpha)
- NF1 (neurofibromin 1)
- WDFY2 (WD repeat and FYVE domain containing 2)
- PDGFA (platelet derived growth factor subunit A)
- CANX (calnexin)
- ARHGEF12 (Rho guanine nucleotide exchange factor 12)
- DSPP (dentin sialophosphoprotein)
- DST (dystonin)
- PRRC2C (proline rich coiled-coil 2C)
- EEF2 (eukaryotic translation elongation factor 2)
- EEF1A1 (eukaryotic translation elongation factor 1 alpha 1)
- TMEM41B (transmembrane protein 41B)
- TXNIP (thioredoxin interacting protein)
- SPATA13 (spermatogenesis associated 13)
- PRAG1 (PEAK1 related, kinase-activating pseudokinase 1)
- HSP90B1 (heat shock protein 90 beta family member 1)
- CTNND1 (catenin delta 1)
- TAF15 (TATA-box binding protein associated factor 15)
- JAG1 (jagged canonical Notch ligand 1)
- MGAT5 (alpha-1,6-mannosylglycoprotein 6-beta-N-acetylglucosaminyltransferase)
- TTC3 (tetratricopeptide repeat domain 3)
- KDM3A (lysine demethylase 3A)
- RAB6A (RAB6A, member RAS oncogene family)
- JMJD1C (jumonji domain containing 1C)
- ARHGAP9 (Rho GTPase activating protein 9)
- ZFAND3 (zinc finger AN1-type containing 3)
- THOC2 (THO complex subunit 2)
- NCEH1 (neutral cholesterol ester hydrolase 1)
- OGA (O-GlcNAcase)
- SEC31A (SEC31 homolog A, COPII component)
- B4GALT5 (beta-1,4-galactosyltransferase 5)
- BRWD3 (bromodomain and WD repeat domain containing 3)
- PAFAH1B1 (platelet activating factor acetylhydrolase 1b regulatory subunit 1)
- MAML2 (mastermind like transcriptional coactivator 2)
- UBA6 (ubiquitin like modifier activating enzyme 6)
- SERPINE1 (serpin family E member 1)
- YAP1 (Yes1 associated transcriptional regulator)
- H1-0 (H1.0 linker histone)
- SBF2 (SET binding factor 2)
- GBE1 (1,4-alpha-glucan branching enzyme 1)
- RERE (arginine-glutamic acid dipeptide repeats)
- SRRM2 (serine/arginine repetitive matrix 2)
- TMF1 (TATA element modulatory factor 1)
- MORF4L2 (mortality factor 4 like 2)
- PICALM (phosphatidylinositol binding clathrin assembly protein)
- CCDC82 (coiled-coil domain containing 82)
- MARK3 (microtubule affinity regulating kinase 3)
- LDHA (lactate dehydrogenase A)
- PDE8A (phosphodiesterase 8A)
- USP9X (ubiquitin specific peptidase 9 X-linked)
- ZNF292 (zinc finger protein 292)
- MON2 (MON2 regulator of endosome-to-Golgi trafficking)
- GCC2 (GRIP and coiled-coil domain containing 2)
- GLG1 (golgi glycoprotein 1)
- SCAF11 (SR-related CTD associated factor 11)
- RPS6KA3 (ribosomal protein S6 kinase A3)
- COPA (coat protein complex I subunit alpha)
- SPRED2 (sprouty related EVH1 domain containing 2)
- ITGB1 (integrin subunit beta 1)
- HUWE1 (HECT, UBA and WWE domain containing E3 ubiquitin protein ligase 1)

Decreased expression (100):
HSP90AA1, NAV2, TMSB10, SDK1, CCND1, INTS6, WWOX, GAPDH, CDH13, IMMP2L, RPLP1, RPL23, RPL35A, RPS8, RPS19, ADGRL2, RPS6, RPL37A, RPL28, TPT1, RPL12, RPS24, RPL35, MT2A, HMGB1,
RPL31, VCL, RPL38, RPS12, RPL26, HNRNPA2B1, HSPD1, RPS5, GMDS, SYT1, PTMA, FTL, RPL11, RPLP2, RBP1, LRMDA, RPS21, RPS25, FHIT, TRMT11, RPS23, HMGA1, CHST11, RPL32, RPL18,
SLC5A3, RPL36, EMP1, CD44, RPS17, RPS16, UGGT2, RPS20, RPL19, PCDH9, S100A10, MRPS6, POTEF, GALNT18, RAD51B, RCC1, EXOC4, HSPH1, RPS11, FUS, HDAC4, NOP56, TAS2R14, ATP1B3, SPIDR,
YBX1, RPS15, GPHN, PDE4D, RPS4X, RPS3, NABP1, RPL9, ZSWIM6, UBAP2, RPS14, RPL8, SERBP1, SKAP1, BACE2, TFRC, LMNA, E2F3, RPL27, GRIK5, SQSTM1, RPS27A, TIAM2, PA2G4, DNAH14
